THTPA
Homo sapiens, CM4AI KOLF21J CRISPRi Gene Perturbation Atlas, Harmonizome

Up-regulated genes (258):
IRS2, LTB, ZNF300, AMER3, F2RL3, PPP1R27, HIC1, ECHDC2, TKTL1, OSBPL8, AADACL4, TMEM156, ASTL, C7, PRELP, PRG4, SLC25A51, WFDC9, RAD54L, PLEKHG7, RAP2B, H4C12, VENTX, TMPRSS12, BTNL8,
ZNF274, GALNTL5, LYG1, CALHM1, IL12A, OLFML1, USH1G, OR56A4, TAMALIN, SHROOM2, SLX1A, H1-3, DDHD2, TBC1D21, FZD2, ERAS, CD19, BOLA3, CLEC18C, SULT1E1, NOL3, CPNE1, MEGF10-DT, IST1, LHX1,
MAP3K7CL, LY6G6C, HLA-DOB, JPH2, SLC40A1, ERICH4, PCDH20, NFAM1, INTS2, SH2D7, SLC6A17, GPR132, TRIM3, SERPINC1, GARIN6, OTULINL, ADGRE3, RAG2, POU2F3, LCN12, PARP11, PKP1, KIF17, SCGB1A1, COX15,
SERPINB8, CLEC12A, OVOL1, UPK1B, ZNF534, CLIP4, ATP6V0D1, PLA2G4E, DCDC2B, GIMAP5, C8orf74, OOSP1, OPRK1, GAD2, LILRA6, ADAMTSL5, TSHB, IL22RA1, MAP6, CSNK2A3, TRPM8, CIROZ, ACADVL, SLC22A8, ICAM3,
HMOX2, UPK1A, PTCD3, GDF3, ATP13A5, MC1R, RGS11, ZNF99, SPEM1, SYCE3, TBC1D28, PSD2, ALOX5AP, CAPN6, DOK7, POTEJ, LGALS12, SLC5A8, PAGE4, ITGAL, OVOL3, ACSL5, OR10C1, TROAP, MLN,
ZNF549, RBBP8NL, GATA3, NRM, LRRC32, RASL11A, CCNB3, MYH13, ARHGAP15, OR10AD1, EDN2, SPDYE17, LRTM3, ANKRD63, HEY2, ITGBL1, CD36, FAM228A, SERF1B, ECM1, TPPP2, SLC46A2, STAM2, IGFL3, SLC11A2,
RASD1, SLC2A2, RNF128, SLC6A1, QRFP, ISL2, CCN3, FMO2, RHOJ, USPL1, GDF6, IDI2, GUCY2D, SPMIP7, TFPI, KISS1, H3C11, PDYN, TPBG, PPP1R14C, SIX1, GSTT2, SFXN2, THBD, CD79A,
UBQLNL, BHLHA9, TMEM217, SCN10A, VN1R1, SMARCAD1, CHRDL2, SHC4, NINL, LILRB3, FHOD3, ARL17A, GABRR1, IL1R1, SLC16A5, MOS, RAET1E, FOXA2, PPP1R36, ANXA7, C1orf116, BARHL1, PXYLP1, ZDHHC11B, NT5DC4,
SLC35B1, PNMA8C, KIF19, SHOX, FAM135B, MRO, TMPRSS11A, SULT1C3, TTC9B, CX3CL1, SLC22A13, TMEM31, MMP12, TRARG1, DHX9, TLE6, FABP2, GBP1, PNPLA5, PHYHIPL, HORMAD2, MGARP, TMEM207, LYNX1, SLC39A5,
UGT1A8, CABP4, KCNN4, FOXI2, P2RY2, STAT5B, TRIB2, PDCD1LG2, SRL, GAGE10, SPINT3, ITPKB, ZAP70, CD48, NLRP3, LRRIQ4, MT1M, IFIT1B, NFIX, MR1, LURAP1L, MMP20, SVOP, IRAG2, GPLD1,
ADGRG3, GABRA4, C11orf91, SLC17A8, DLX3, CPSF2, PRMT6, GBP2
